Set: Betamethasone dipropionate_SW480
Species: Homo sapiens
Database: Harmonizome dataset Tahoe Therapeutics Tahoe 100M Perturbation Atlas
Description: Betamethasone dipropionate perturbation in SW480 cell line (Tahoe Therapeutics)
Set type: drug perturbation
Association: gene-drug perturbation associations by differential expression of gene following drug perturbation
Measurement: gene expression by RNA-seq

Increased expression (100):
NKD1, ROBO2, ROBO1, SYT1, SEMA3A, MKI67, TNS3, HDAC4, CD46, DSPP, NPM1, SNTB1, CENPF, ENO1, PDE4D, WWOX, NAV2, DNAJC5, CDH13, MAML2, ZBTB20, HNRNPA1, PROX1, HSP90AB1, GRIK5,
MYH9, SET, HNRNPA2B1, DST, HMGB2, HNRNPU, CDKAL1, MACC1, AKAP12, ITPR2, ZNRF3, PGK1, HSPA8, RBM26, ADGRL2, CDC42BPA, VGLL4, IMMP2L, NONO, ASPM, TAS2R14, RPL3, TCF12, RAD21, CDK6,
RBM25, KIZ, AOPEP, ILF3, BMP5, EXOC4, RASSF6, RERE, C2CD5, PEAK1, SOX4, TAF1, BCAS3, RPS4X, HDAC2, EIF4B, ARHGAP9, TMSB4X, ARL15, ARID1B, CEMIP, RNF43, PTPRN2, LMO7, EEF2,
PRELID2, PLEC, BAZ2B, PHF14, PCDH9, SYNCRIP, MTCL1, MAN1A1, PTEN, MYCBP2, SFPQ, KRT8, CCDC6, SRSF10, EIF3A, ATXN1, TMEM163, ANKRD36, SPATA13, CNTRL, CMIP, THADA, NIPBL, IGF2R, MATR3

Decreased expression (100):
GAPDH SLC2A3 TPT1 RPL35A ANXA2 TMSB10 FTL PABPC1 SERPINE1 EZR RPS19 MT2A NFAT5 RPS13 NDRG1 RPL37A RPLP1 EIF1 EGR1 RPS25 RPL12 RPS8 ESYT2 RPL31 PTMA
RPLP2 LOC102724023 RPL23 EMP1 RPS6 RPS23 S100A10 LIMS1 RPS24 GOLGA4 RPS5 RPL19 VMP1 RPS11 ACTG1 RPL28 RBP1 HSPA5 SEC31A ARF4 SLC5A3 RPS14 FLNB KMT2E ATP1B3
CCND1 COG5 RPLP0 ZFP36L1 RPS29 DDIT4 ZCCHC7 RPS16 RPL36 RPL7A INTS6 RPL11 RPL5 RPS21 SQSTM1 PFN1 VDAC1 RPS27A RPL9 SDK1 RPL34 NUFIP2 RPS12 VCL VIM
CD9 RPL36A SLC38A2 PPFIBP1 RPL38 UBA6 HM13 GNAS RPS15 RAB1A POLR2A FOSL1 UBC RACK1 SLC38A1 ATP5F1B DLG1 IER3 ERRFI1 BNIP3L PCBP2 FNIP1 RPS17 RAB7A NSMF
